Gene list: RP11-10K16.1-ASO_G0245213_04-DEGs
Species: Homo sapiens
Database: Enrichr library FANTOM6 lncRNA KD DEGs
Set type: genes differentially expressed after knockdown, knockout, mutation or overexpression of the named gene
Resource: https://fantom.gsc.riken.jp/6/

Down-regulated or lower (7):
FGF5, TYRO3, MIR138-1, GATC, RPL10AP9, ST3GAL2, USP28
